Organism: Homo sapiens
Source: Harmonizome dataset LINCS L1000 CMAP Signatures of Differentially Expressed Genes for Small Molecules
Set type: small molecule perturbation
Association: gene-small molecule associations by differential expression of gene following small molecule perturbation
Measurement: gene expression by L1000 assay

Increased expression (39):
AKR1C3, ZFP36, SLC39A8, HOXA5, SLCO3A1, AQP1, COL4A1, ADAMDEC1, SPARCL1, PTGER4, ZFP36L2, NCOA2, KRT6A, IFITM1, ENPP2, TIPARP, GADD45B, H1-2, PDZK1IP1, LITAF, POSTN, NFIL3, RUNX3, H2BC8, 1060P11.3,
FXYD3, ZNF331, DDIT4, SIK1, BTG2, MAN1C1, NIBAN1, FAM117A, CCL5, CSF2RB, XIST, NUPR1, CYP1B1, MAFB

Decreased expression (81):
- SRPX2 (sushi repeat containing protein X-linked 2)
- THBS1 (thrombospondin 1)
- PKM (pyruvate kinase M1/2)
- PGK1 (phosphoglycerate kinase 1)
- WSB2 (WD repeat and SOCS box containing 2)
- LGALS3BP (galectin 3 binding protein)
- FUT8 (fucosyltransferase 8)
- IARS2 (isoleucyl-tRNA synthetase 2, mitochondrial)
- DLK1 (delta like non-canonical Notch ligand 1)
- TXNDC9 (thioredoxin domain containing 9)
- YWHAB (tyrosine 3-monooxygenase/tryptophan 5-monooxygenase activation protein beta)
- AKAP12 (A-kinase anchoring protein 12)
- CCN2 (cellular communication network factor 2)
- TUBB (tubulin beta class I)
- UBE2E3 (ubiquitin conjugating enzyme E2 E3)
- RBP4 (retinol binding protein 4)
- CRYZ (crystallin zeta)
- PSMD2 (proteasome 26S subunit ubiquitin receptor, non-ATPase 2)
- VCAN (versican)
- SERPINE1 (serpin family E member 1)
- GBE1 (1,4-alpha-glucan branching enzyme 1)
- CALU (calumenin)
- TMED2 (transmembrane p24 trafficking protein 2)
- NT5E (5'-nucleotidase ecto)
- DHRS2 (dehydrogenase/reductase 2)
- GLRX (glutaredoxin)
- LIPA (lipase A, lysosomal acid type)
- XRCC5 (X-ray repair cross complementing 5)
- IER3 (immediate early response 3)
- SSR1 (signal sequence receptor subunit 1)
- MARCKSL1 (MARCKS like 1)
- CAPZA2 (capping actin protein of muscle Z-line subunit alpha 2)
- TMEM47 (transmembrane protein 47)
- SEC23A (SEC23 homolog A, COPII component)
- GOLT1B (golgi transport 1B)
- PPP1CA (protein phosphatase 1 catalytic subunit alpha)
- PAM (peptidylglycine alpha-amidating monooxygenase)
- TGFBI (transforming growth factor beta induced)
- RPS11 (ribosomal protein S11)
- BZW1 (basic leucine zipper and W2 domains 1)
- AOX1 (aldehyde oxidase 1)
- ANXA3 (annexin A3)
- TMEM45A (transmembrane protein 45A)
- TM4SF1 (transmembrane 4 L six family member 1)
- PNP (purine nucleoside phosphorylase)
- SERPINB1 (serpin family B member 1)
- ARPC1B (actin related protein 2/3 complex subunit 1B)
- MAN1A1 (mannosidase alpha class 1A member 1)
- TFPI (tissue factor pathway inhibitor)
- FKBP1A (FKBP prolyl isomerase 1A)
- DUSP6 (dual specificity phosphatase 6)
- MMD (monocyte to macrophage differentiation associated)
- APOH (apolipoprotein H)
- GLRX3 (glutaredoxin 3)
- LPGAT1 (lysophosphatidylglycerol acyltransferase 1)
- TGFBR2 (transforming growth factor beta receptor 2)
- KDELR3 (KDEL endoplasmic reticulum protein retention receptor 3)
- CTSB (cathepsin B)
- CCND1 (cyclin D1)
- KRT18 (keratin 18)
- SOX4 (SRY-box transcription factor 4)
- ECI2 (enoyl-CoA delta isomerase 2)
- PXDN (peroxidasin)
- RHOB (ras homolog family member B)
- CCT4 (chaperonin containing TCP1 subunit 4)
- TYMS (thymidylate synthetase)
- ARHGAP29 (Rho GTPase activating protein 29)
- HAT1 (histone acetyltransferase 1)
- ACTN1 (actinin alpha 1)
- CEMIP2 (cell migration inducing hyaluronidase 2)
- GDI2 (GDP dissociation inhibitor 2)
- AZGP1 (alpha-2-glycoprotein 1, zinc-binding)
- HSPA8 (heat shock protein family A (Hsp70) member 8)
- APOA2 (apolipoprotein A2)
- CNDP2 (carnosine dipeptidase 2)
- TFRC (transferrin receptor)
- ADD3 (adducin 3)
- ASPH (aspartate beta-hydroxylase)
- PSMA5 (proteasome 20S subunit alpha 5)
- DPYSL2 (dihydropyrimidinase like 2)
- DHCR24 (24-dehydrocholesterol reductase)

Gene list: BRD-U37049823_-666_HEPG2_6.0_h_10.0_um
